Gene set: AF-42-MP86_0.01uM
Species: Homo sapiens
Database: Harmonizome dataset NIBR DRUG-seq U2OS MoA Box Gene Expression Profiles
Description: Dose=0.01uM, N-(4-{5-[(cyclopropylcarbonyl)amino]-1H-benzimidazol-2-yl}phenyl)cyclopropanecarboxamide (Novartis, 2994523)
Link: https://pubchem.ncbi.nlm.nih.gov/compound/2994523
Set type: drug perturbation
Association: gene-drug perturbation associations by differential expression of gene following drug perturbation
Measurement: gene expression by RNA-seq

Increased expression (37):
- FBXW5 (F-box and WD repeat domain containing 5)
- ADGRA1 (adhesion G protein-coupled receptor A1)
- APRT (adenine phosphoribosyltransferase)
- NDUFA3 (NADH:ubiquinone oxidoreductase subunit A3)
- RPS15 (ribosomal protein S15)
- NDUFB10 (NADH:ubiquinone oxidoreductase subunit B10)
- MLF2 (myeloid leukemia factor 2)
- POP5 (POP5 ribonuclease P/MRP subunit)
- BUD31 (BUD31 spliceosome associated protein)
- NAA10 (N-alpha-acetyltransferase 10, NatA catalytic subunit)
- RPLP2 (ribosomal protein lateral stalk subunit P2)
- PPDPF (pancreatic progenitor cell differentiation and proliferation factor)
- RPL37A (ribosomal protein L37a)
- NDUFA13 (NADH:ubiquinone oxidoreductase subunit A13)
- GAPDH (glyceraldehyde-3-phosphate dehydrogenase)
- RPL18 (ribosomal protein L18)
- KIF6 (kinesin family member 6)
- APEH (acylaminoacyl-peptide hydrolase)
- ROMO1 (reactive oxygen species modulator 1)
- MYL12B (myosin light chain 12B)
- POLR2E (RNA polymerase II, I and III subunit E)
- RPS5 (ribosomal protein S5)
- TBCB (tubulin folding cofactor B)
- COX8A (cytochrome c oxidase subunit 8A)
- TOMM40 (translocase of outer mitochondrial membrane 40)
- SYNGR1 (synaptogyrin 1)
- PSMB6 (proteasome 20S subunit beta 6)
- PRAF2 (PRA1 domain family member 2)
- DHPS (deoxyhypusine synthase)
- GDI1 (GDP dissociation inhibitor 1)
- RPS27 (ribosomal protein S27)
- LAMTOR4 (late endosomal/lysosomal adaptor, MAPK and MTOR activator 4)
- COX6B1 (cytochrome c oxidase subunit 6B1)
- NHP2 (NHP2 ribonucleoprotein)
- RPL28 (ribosomal protein L28)
- YDJC (YdjC chitooligosaccharide deacetylase homolog)
- LAMTOR1 (late endosomal/lysosomal adaptor, MAPK and MTOR activator 1)

Decreased expression (19):
- MAGED1 (MAGE family member D1)
- KLF6 (KLF transcription factor 6)
- UBQLN1 (ubiquilin 1)
- GATAD1 (GATA zinc finger domain containing 1)
- EIF1 (eukaryotic translation initiation factor 1)
- PITPNB (phosphatidylinositol transfer protein beta)
- OXCT1 (3-oxoacid CoA-transferase 1)
- WASHC2A (WASH complex subunit 2A)
- PABPC4 (poly(A) binding protein cytoplasmic 4)
- MAGEA1 (MAGE family member A1)
- YBX1 (Y-box binding protein 1)
- MED13 (mediator complex subunit 13)
- ACTR10 (actin related protein 10)
- DBI (diazepam binding inhibitor, acyl-CoA binding protein)
- ZMIZ1 (zinc finger MIZ-type containing 1)
- ERCC3 (ERCC excision repair 3, TFIIH core complex helicase subunit)
- TNFAIP1 (TNF alpha induced protein 1)
- HERPUD1 (homocysteine inducible ER protein with ubiquitin like domain 1)
- GNAS (GNAS complex locus)
